# GSE135445 AtrialFibr Hs EpicardialAdipose

Organism: Homo sapiens
Source: Enrichr library Diabetes Perturbations GEO 2022
Set type: genes differentially expressed in disease samples or models against controls
Resource: https://appyters.maayanlab.cloud/#/Gene_Expression_T2D_Signatures

Down-regulated or lower (195):
ABCB11, ADAMTS19, ADCYAP1, ADGRA1, ADGRE3, ADGRF4, ADRA1A, AFP, ALDH1A2, ALLC, ALPL, ANKRD30A, ANKRD34B, APOA4, ART4, ASPG, BAMBI, BRINP1, BRINP2, CA3, CASQ2, CBLN1, CCDC102B, CCK, CCL11,
CCL20, CCL21, CD177, CDH19, CES1, CGNL1, CHAC1, CHI3L2, CHRDL2, CHRM2, CKMT1A, CKMT1B, CLC, CLDN1, CLEC12A, CLEC1B, CLEC4D, CLGN, CNTNAP4, COL24A1, COL4A3, COL4A4, CP, CPA4, CSDC2,
CTSE, CXCR1, CYP19A1, CYP26A1, CYP2J2, CYSLTR2, DEFB132, DIRAS1, DNAJC12, DRC11, EDN1, EPGN, EPHA5, EPHA7, FABP1, FAIM2, FERMT1, FEZF2, FGB, FRAS1, GATA4, GDF6, GKN1, GNAT3, GPC5,
GPM6A, GRID2, GRIK3, HPCAL4, IL18RAP, IL1R2, INHBA, INMT, INSIG1, IRX3, IRX5, ITGBL1, ITLN1, KANK4, KCNQ3, KIF5A, KRTAP13-4, LAMB3, LBX1, LCN10, LCN6, LHX2, LHX9, LILRA3, LRRC15,
LYPD4, MAG, MCF2, MFSD2A, MGAM, MLIP, MMP1, MMP8, MMRN1, MOGAT2, MPZL2, MSLN, MT1A, MYH15, MYRFL, NCAM2, NEFM, NLRP6, NPIPA5, NRCAM, NTS, ONECUT2, OPCML, OR56B1, OSTN,
PCDHAC1, PF4, PF4V1, PI15, PKHD1L1, POU3F3, PPBP, PPP4R4, PRAME, PRDM12, PTN, PTX3, RAB3C, RBFOX1, RELN, RGS18, RSPO4, S100A12, S100A2, SALL3, SCGN, SCN3A, SCN7A, SEL1L2, SERPINA3,
SERPINA5, SERPINE1, SLC16A9, SLC26A9, SLC7A4, SLC9C1, SNAP25, SP6, SP8, SPHKAP, SPINK5, SQLE, SST, STAB2, STC1, STMN2, SULT4A1, SYT1, SYT4, TBC1D3H, TBX20, TCF21, TDO2, TFF3, TGM2,
TMEFF2, TNFRSF6B, TPRG1, TRDN, TRIM55, TSPAN7, TVP23C-CDRT4, UBE2QL1, UCP1, UGT2B4, UGT3A2, VAT1L, VEPH1, VGF, WIF1, XAGE3, ZFHX3, ZIC2, ZIC5, ZNF804B

Study: GSE135445
